GSE209973 1 V 0 GLUTAMINE HUMAN
Homo sapiens, Enrichr library RummaGEO DrugPerturbations 2025

Study: GSE209973
Set type: genes differentially expressed after treatment with a drug or compound
Resource: https://rummageo.com/

Up-regulated or higher (440):
AARS1, ABCA7, ABCC10, ABCC3, ABCC5, ABCF3, ABTB2, ACAD9, ACCSL, ACIN1, ADAMTS17, ADCK1, ADCY7, ADORA1, ADSL, AEN, ALG1, ALG12, ALG3, ALPP, ANAPC7, AP1S1, ARHGEF11, ARHGEF7, ARSD,
ASF1B, ATF7-NPFF, ATP6V0A1, ATP6V0B, ATP6V0D1, B3GNT9, BAG3, BCL9L, BHMT, BID, BRPF3, BTBD6, BTNL8, C12orf43, C16orf82, C19orf44, C1orf198, C1orf35, C1QTNF6, C6orf89, CABIN1, CARS2, CASC3, CCDC137, CCDC85C,
CCDC88C, CCM2, CCNE1, CCNK, CD68, CDC42EP2, CDCA4, CDK11A, CDK11B, CELSR1, CELSR3, CEMIP, CEP250, CES2, CHD3, CHD8, CHTF18, CHTF8, CLASP1, CMIP, COG4, COG8, COL4A6, COPS6, COQ9,
COTL1, CPSF7, CRABP2, CRAMP1, CREBBP, CROCC, CSNK1D, CSTB, CTSA, CYB5R1, DDX23, DDX28, DDX41, DDX56, DENND4B, DEPDC5, DHCR24, DHX37, DIDO1, DIP2A, DISP2, DNAJC30, DNMT1, DOLPP1, DUSP2,
DUSP7, DYRK1B, E2F4, ECE1, EDC4, EFHD2, EFNA4, EGFL7, EHD1, EHD4, EIF2B5, EIF3A, EIF3D, EIF4A3, EIF4G1, EIF4H, ENOSF1, ENTR1, EPOP, EXOSC2, EXOSC3, FABP7, FADD, FAM174B, FAM186B,
FAM20C, FANCA, FASTKD4, FBLN1, FBLN2, FBXO27, FCRLB, FEN1, FHOD1, FOSL1, FOSL2, FRG2C, FRMD4A, FTCD, FTH1, G0S2, GALE, GALNS, GALNT2, GALP, GBA1, GCC1, GEMIN4, GGA2, GLI1,
GLYR1, GOLGA1, GPR39, GPRIN1, GPS2, GPT2, GRAP, GTF2IRD2B, H2AC11, HAS3, HDAC4, HDGF, HERC2, HGH1, HIC2, HMGN2, HMGXB3, HNRNPAB, HNRNPF, HNRNPM, HPCAL1, HPS4, HRNR, HSPA1B, HTRA2,
HUWE1, HYAL2, HYOU1, ICMT, IGF2BP2, IL15RA, IL1B, IL6R, ING5, INO80E, IRS1, IRX3, ISCA2, ISG15, ISY1-RAB43, ITM2C, ITPK1, ITPR3, ITPRIP, IVD, IVL, KARS1, KCTD13, KCTD2, KDM3B,
KIF13A, KLHDC7B, KLHL21, KLHL35, KMT2D, KRT5, L3MBTL2, LAD1, LAMA5, LAMP1, LARP4B, LASP1, LEMD2, LIN28B, LMAN2, LPCAT1, LRRC32, LRRC47, MAML1, MANEAL, MAP3K14, MARVELD3, MBD1, MDC1, MEPCE,
METTL13, MIDN, MMP15, MOGAT1, MPP3, MPRIP, MRPS18B, MRPS30, MT1X, MT2A, MTFP1, MTOR, MUTYH, MYO10, MYO19, NACC2, NAGPA, NAT10, NAXE, NCAPD2, NCDN, NCOA5, NDUFAF3, NFKB2, NFKBIA,
NKRF, NLRX1, NOB1, NOD1, NOL7, NOM1, NOMO1, NOP16, NOP56, NOVA2, NR6A1, NRARP, NRBP1, NSD2, NSUN5, NTSR1, NUDCD3, NUP214, NUP62, NXF1, OASL, OBSCN, P2RY6, PACS2, PAMR1,
PANK4, PARD6A, PARP10, PCSK7, PDCD11, PDIA4, PES1, PEX5, PFAS, PGAM4, PGAM5, PHLDA2, PIEZO1, PIGO, PISD, PITPNM3, PLAUR, PLCB2, PLOD3, PLPP3, POLDIP3, POLR1A, POLR1G, POLR2A, POM121,
PPP1R13B, PPRC1, PROSER1, PRR13, PRRC2B, PRSS36, PTGES2, PUS1, PVR, PXDN, PYGO2, QSOX1, RAB39B, RAP2B, RCC2, RCE1, RFC2, RFT1, RGS16, RIOX1, RMND5B, RPIA, RPN1, RPN2, RPP25,
RRAD, RRP12, RRP1B, RRP7A, RRP9, RRS1, RTL6, RUFY1, RUSC1, RXRG, SACK1A, SAFB2, SAP130, SART3, SBNO2, SCLY, SEC14L2, SEMA4B, SEMA4C, SERPINH1, SF1, SHB, SIRAL2, SIRPA, SIRT3,
SIRT7, SIX1, SLC12A8, SLC12A9, SLC25A11, SLC29A1, SLC4A2, SLC5A6, SLC67A2, SLC7A1, SLCO4A1, SLX4, SMCR8, SMURF1, SNRNP200, SNX17, SPATA2, SPMIP5, SPOUT1, SPRYD3, SQSTM1, SRCAP, SRMS, SRPRA, SRRM2,
SSH1, ST6GALNAC4, STK40, SYS1, SZRD1, TACC3, TAF10, TAPBPL, TARS2, TBL2, TCOF1, TEDC1, TELO2, TET3, TGM2, THAP11, TIMELESS, TJAP1, TMEM109, TMEM79, TMEM9, TNFRSF12A, TNS3, TOE1, TPBG,
TPCN1, TPRG1L, TRAIP, TRAPPC12, TRAPPC4, TRIM25, TRRAP, TRUB2, TUBA4B, TUBGCP3, TXLNA, TXNDC5, UBIAD1, UBQLN4, UBTF, UHRF1, UPK2, UPP1, USP36, USP39, USP42, VEGFA, VGF, VPS37C, VPS72,
WBP1L, WDR27, WDR5, WDR91, WNT5B, XDH, XRCC3, ZBTB7A, ZC3H18, ZCCHC3, ZFYVE26, ZIC2, ZNF319, ZNF76, ZNRF3

Down-regulated or lower (604):
ZNF284, ALDH3A2, CCNC, CHML, PPIP5K2, ZKSCAN8, PSMA3, LAMTOR3, COX20, TMEM59, C14orf119, YES1, LPAR1, POLR3F, OR4D1, ZBTB10, EFR3A, PPM1B, ANXA2, WSB1, CTDSPL2, STK24, FAM217B, CDKN3, RBBP7,
SEC23B, RUNX2, IER3IP1, ALCAM, SCOC, KLHDC10, METTL5, INPP1, ARMC1, AGO4, HOXA7, ARMC2, LSM12, SMIM11, OR52N5, RARS2, CCDC68, EEF1A1, WDR26, PPP1CB, ARHGAP29, MAP2K6, USP14, STARD13, COPS2,
TBC1D23, ARF4, DPH3, DDHD1, LMO4, ANKRD13A, AP1S3, DPM1, ERLEC1, GSK3B, VEZF1, CNOT8, CHEK2, IMPACT, SMN2, SLMAP, HNRNPH2, IKZF2, UBXN2A, HDGFL3, SPDYE17, PEX13, PEX7, MAP3K13, DHX32,
TMEM69, TOMM5, RAD21, PRPS2, OR5AU1, SQLE, PAFAH1B1, BCL2, GPBP1L1, WDFY1, OXR1, TBPL1, FAM171B, CDC40, LRRC59, GPR160, CUL2, FBXO11, MIB1, MORC3, GTF2H5, SFT2D2, PIAS1, UBE2D1, CMPK1,
DNAH5, ATP5F1C, RBIS, SLC38A2, NUDT4, PRRG4, ARL6, ATP5PF, TMBIM6, SEC22B, MPG, SDCBP, LATS1, PAPSS1, TMED7, TRIM52, SRSF5, STX7, SH3D19, CT45A10, SFRP1, PLEKHA3, ARIH1, CNIH4, ERGIC1,
RPS15A, NAA50, CPNE3, CEBPZOS, FGD4, CRYZL1, AKT3, SNX18, H2AZ1, ALG10B, DCLRE1B, GON7, PITRM1, IFT57, SCRN1, DPYSL2, ST6GAL1, CDC42, NIT2, CNOT6L, CRY1, FEM1B, ZNF607, PPA1, FBXL5,
SPG21, RNF19A, MATN2, PSMD14, NIPA1, ARID4A, CFHR4, RSL24D1, ZFAND1, USP46, ZNF75D, NAA20, PSMG2, SHISA7, HSF2, MDM2, RALGPS2, PTEN, TACC1, VCL, ARPP19, CHST9, GET1, HNRNPK, MORN2,
ANKRD1, OAT, CD109, UBFD1, CLIP1, RFWD3, XRCC5, CEMIP2, PTPRR, ARHGAP19, SMIM26, TCEAL8, RPL6, EXOC5, CLDN1, TBCA, ZDHHC13, ITPRIPL2, PARK7, MOSPD1, SPIRE1, IARS1, RAD17, ZC2HC1A, TEX261,
WWC2, DSTYK, CDK2, CNOT2, KIAA1143, GDNF, NEK7, ZBTB38, CFAP97, COX7B, MINDY2, RB1CC1, KAT2B, SREK1IP1, MTRR, SPAST, NUP88, PLEKHA1, NPY1R, RBMS2, EMB, PRKCA, NKX1-2, ANKRD42, HIGD1A,
TXNRD1, RBBP9, OGT, UBAC2, ACADSB, RAB11A, TMED10, PSME4, HMGA2, LUC7L3, ZUP1, EVI5, CHMP2B, PIGU, TGFB2, ARHGAP18, KNOP1, ZBED11, CS, USP47, NTAQ1, OSTC, FUNDC1, CHRAC1, RORA,
TCEAL9, PRNP, TNIP1, MGAM2, CPOX, SNX25, ZNF506, KCTD21, MLF1, LIMS1, RHOT1, PPM1G, TXN2, LDHB, RNASEH1, MTUS1, MSH2, POLR2C, EHF, CCDC25, MRPL33, TMEM62, CXCR5, UBASH3B, APCDD1,
TSLIG3B, PLAA, CAV2, STK38L, ANAPC15, KCNH8, RNFT1, SUMO1, SNRPB2, LGALS8, MRPS23, PTPN12, A4GNT, MCCC2, RAB22A, SHISA9, ALDH5A1, CERK, SEM1, LIPG, LEPROTL1, SLC39A9, TMOD2, LGMN, RADX,
CMTR1, ELOVL5, MOAP1, ZNF280D, UQCRC2, CCDC43, PSMA1, MRPL42, STMP1, LARP1B, GMPS, NDFIP2, IL16, ARL2BP, NPM1, YWHAQ, FAM220A, PRDM1, RAB2A, SGMS2, B3GNT2, TWF1, GDE1, SPA17, CHRDL1,
SS18, TMEM65, ZYG11B, ECHDC1, CTBP2, CCZ1B, STXBP5L, BCL2L13, RPL30, EPS8, VAMP2, TRA2A, LDLRAD3, LEPROT, GAPVD1, TMEM33, POLR2K, BTRC, PDLIM5, PLA2G5, SLCO1B3, FNIP1, CDC25A, RAP2A, PRELID3B,
BCL11B, ATG4C, EIF2AK3, SOCS6, SLC39A1, TOB1, TIGD1, MEF2A, RANBP9, LSM1, LSP1, COPA, STARD7, SUB1, CAMK2N1, TNKS, TBC1D4, BPNT2, SEC24A, SOCS2, SERAC1, ADH5, PPIL3, UQCRH, RHNO1,
TRIM71, PHAX, ZFYVE9, ZNF197, RUNX1, WDR48, RNF217, PSMD1, C5orf24, NDUFS4, MCOLN3, ACBD5, BMP7, CHMP5, TARDBP, VLDLR, BMPR2, AP5M1, EMP1, CARD16, ZNF229, ZBTB18, MRPL3, RPS3A, UBE2E1,
SMURF2, COMMD3-BMI1, RPS27L, UBE2W, LGALSL, ZNF740, CLCN4, TBX15, HMGN5, TOMM70, PAPPA, DDX47, BLOC1S2, PHTF1, TDP2, FBXL3, PGM2, MAL2, SPOPL, MARCHF5, PSMA6, ZNF699, HNRNPA3, IBTK, SEC63,
CTDSPL, UBE2Q2, TRAPPC6B, MBOAT1, STARD4, GHITM, RPL7, ZNF430, ITSN2, UBA5, ARLN, ATP5PD, ZNF514, NRAS, ZBTB44, ITGB6, FAM107B, HDAC2, CORO1C, WDR77, AFTPH, APLF, TMEM131, MOB1A, ANKRD28,
USP3, TVP23B, PEG10, TIMP3, PLRG1, NDUFB3, CDC23, MICAL2, MCTS1, MED18, TOX4, CDC42SE2, FBXO3, CTBS, ACTR8, TEC, ZNF655, HDX, SS18L2, ELMOD2, CSNK1G3, SLC30A9, PPP1CC, TSG101, METAP2,
MOSMO, FAM199X, B3GALNT1, YIPF6, AKR1B10, CCDC126, BTBD1, KRT80, PIP4K2B, EDARADD, WASF2, MED28, SCPEP1, PRKAR2A, MBD4, PTP4A2, PRKCH, DIAPH2, TOP2B, ARL3, SAR1A, MTURN, EPHB2, DENND6A, TSPAN6,
ZSCAN26, BBS7, MRPL50, MTFR1, METTL4, RNGTT, MEGF9, INSIG2, IKZF5, SRXN1, FAM204A, RAB23, NAPG, PPP3CA, SLC41A1, LMBRD1, INKA1, BTF3L4, SLC11A2, CAB39, TBC1D15, ZC3H15, SAMD4A, BPGM, TMEM41B,
MMGT1, MTRF1L, SGPP1, PATE4, RAB5A, BNIP2, SNX6, ELOC, RAB31, APAF1, ZNF585A, FBXO25, REEP3, SDHAF2, TATDN1, ARL6IP6, GOPC, TENT2, SH3GLB1, EIF3M, C4orf46, PNMA2, COX7C, UVRAG, SNRPE,
PNCK, OSBPL9, PGM3, NDUFS1, TMED2, CILK1, PFKFB2, ZNF649, DYNLL2, CRIPT, CCDC47, PPP2R5C, MTMR12, CDK7, CD83, RPL5, NEDD4L, TBL1XR1, ASB1, NOTCH2, SLC39A6, PRKX, NR1D2, GLCCI1, DAAM1,
PSMD5, PEAK1, PSMA4, MFAP1, ESRP1, TTC34, CSDE1, NECAP1, MBTD1, GPR75-ASB3, SLC71A2, ZNF226, CHPT1, KIAA1191, HAPSTR1, ORC4, TWSG1, INPP4B, PFN2, GFPT1, ZSCAN12, ARL8B, PHEX, TMEM167B, GOLPH3,
SCRN3, CEP112, CERKL, NASP
